# Yersinia enterocolitica_mouse_bone marrow-derived macrophages_GDS1465_microbe:35

Organism: Mus musculus
Source: Enrichr library Microbe Perturbations from GEO
Set type: genes differentially expressed after infection
Resource: http://www.ncbi.nlm.nih.gov/geo/

Up-regulated or higher (306):
Card19, 1200015M12Rik, 1200016E24RIK, 2310033P09Rik, C9orf72, 3930401B19Rik, 4933415E08Rik, Acod1, Acsl1, AI504432, Anxa5, Apoa4, Arhgef3, Arid5a, Arl4c, Atf3, Atp6v1e1, Atrip, B3gnt2, Basp1, Batf2, BC094435, Bcl10, Bcl2a1a, Bcl2l11,
Bgn, Bhlhe40, Btg1, C5ar1, C78513, Cacna1b, Ccdc71l, Ccdc92, Ccl12, Ccl2, Ccl3, Ccl4, Ccl5, Ccl7, Ccl9, Ccn2, Ccng2, Ccnl1, Ccrl2, Cd14, Cd274, Cd40, Cd44, Cd83, Cd86,
Cdc42ep4, Cdkn1a, Cdt1, Cebpb, Cflar, Ch25h, Chka, Cish, Cited2, Clec4d, Clec4e, Clec7a, Clic4, Cln5, Cmpk2, Col1a2, Cpa1, Cpeb4, Ctsl, Cxcl1, Cxcl2, Cybb, Cytip, Daxx, Degs1,
Dennd5a, Denr, Dnajb4, Dusp1, Dusp16, Dusp2, E430024C06RIK, Edn1, Egr1, Egr2, Ehd1, Eif4a1, Enc1, Erdr1x, Errfi1, Esm1, Ets2, Etv3, Evi2a, F3, Fam20c, Fbxw11, Fcgbp, Fem1b, Fndc3a,
Fpr2, Frmd6, Furin, Gadd45a, Gadd45b, Gbp7, Gch1, Gdf15, Ghitm, Glipr1, Gm13363, Gm20559, GM2397, GM3601, Gm9706, Gna13, Gpnmb, Gtf2b, Hcar2, Helz2, Hk2, Id2, Ier2, Ier3, Ifi203,
Ifi205, Ifih1, Ifit1, Ifit2, Ifit3, Ifnb1, Ifrd1, Igf1, Igsf6, Il10, Il12b, Il15, Il17a, Il17ra, Il18r1, Il1a, Il1b, Il1rn, Il6, Irf1, Irf8, Isg15, Itga5, Itpkb, Jdp2,
Jmjd1c, Junb, Kcna3, Klf6, Klf7, Kpna3, Krt20, Krt25, Lcp2, Lilrb4a, Maff, Mafk, Map4k3, Mapk6, Mapkapk2, Marchf5, Marcksl1, Mdfic, Mdm2, Mefv, Metrnl, Mir155, Mki67, Mmp13, Mt2,
Mul1, Mx1, Mx2, Mxd1, Myom2, Ncapg2, Nfil3, Nfkb1, Nfkbia, Nfkbib, Nfkbiz, Niban2, Nlrp3, Noct, Nos2, Nt5c3, Nupr1, Oas1a, Oasl1, Oasl2, Odc1, Olr1, Oser1, Osgin2, Parp14,
Pcna, Pde4b, Peli1, Phlda1, Pi4k2a, Pik3ap1, Pim1, Plagl1, Plaur, Plek, Plin2, Plk2, Pmp22, Ppp1r15a, Ppp1r15b, Ppp4r2, Procr, Psmd8, Ptger4, Ptgs2, Ifi209, Rab12, Rab20, Rab8b, Rab9,
Rabgef1, Ralgds, Rap1b, Rars1, Rbm7, Rcan1, Rel, Rgl1, Rgs1, Rhob, Rilpl2, Rin2, Ripk2, Ripk4, Rnd3, Rnf149, Rsad2, Sap30, Sash1, Sbds, Sdc4, Serpine1, Sgk1, Sgms1, Skil,
Slamf7, Slc15a3, Slc23a2, Slc25a37, Slc38a1, Slc38a2, Slc3a2, Slc7a11, Slc7a2, Slfn2, Slfn8, Smcp, Smim3, Smox, Socs3, Sod2, Sowahc, Sparc, Spp1, Spred1, Sqstm1, Srgn, St6galnac4, Stk40, Swap70,
Syk, Tank, Tgif1, Timp1, Tiparp, Tlr2, Tnf, Tnfaip2, Tnfaip3, Tnfrsf12a, Tnfrsf1b, Tnfsf9, Tnip1, Top1, Tor1aip2, Traf1, Trim25, Tsc22d1, Ttc39c, Tuba1c, Tubb6, Txnrd1, Ugcg, Usp18, Wsb1,
Zc3h12a, Zc3h12c, Zeb2, Zfand5, Zfp36, Zup1

Down-regulated or lower (294):
Pgd Arf6 Sephs2 Vdac2 Cd74 Myo1f Capza2 Bltp3a Ubb-ps Fgl2 Casp2 Rps29 Gm12481 Tyrobp Tpi1 Cbfb Anapc5 Snrpe Chmp1a Lmo2 Ptp4a2 Nrros Grb2 Ifngr2 Erp29
Selplg Psmb9 Gpx1 BC017643 Tifa Uqcrb Slc11a1 Hvcn1 Ppia Plxnb2 Cdc42 Fcer1g Rps6ka1 Ms4a6c Ifi27l2b P2ry6 Esyt1 Pitpnm1 Ctsh Sumo2 Atp5pd Slc61a1 Fcgr3 Fos Ski
Rpn1 1700001G17Rik Ifngr1 Arrb2 Rgs2 Slamf9 Mgat4b Pla2g15 Tm9sf1 Apobec1 Gatm Rpl31-ps12 Hps3 Hprt1 Gm10221 Sirt7 Emp3 Fez2 Tma7 Limd2 Icosl Extl3 Selenop Wipf1 Gdi2
Atp13a2 Mrpl27 Rab7b Ywhab Irgm2 C1qc H2ac23 Mif4gd Themis2 Prkcd Grk2 Psap Anp32b Actr2 Msrb1 Hnrnpa2b1 Stat1 Eef1a1 Slc35b1 Ncf1 Rab8a Rere Map7d1 Rhog Arid1a
Ywhah Ptpn6 Rps27a Id3 Dnajb11 Sting1 Sh3bgrl3 Ubp1 Slc48a1 D17H6S56E-5 Tmem192 Alox5ap Syngr2 Cfl1 Rnf34 Cyrib Nek9 Eif4a2 Lamp1 Mbnl1 Lamtor1 Chchd2 Ctsc Pld4 Grn
Lst1 Apoe C1qb B4galt1 S100a4 Cyb5a Pdia3 Tspo Dazap2 Sp3 Rpl41 Cebpa Sash3 Nadk Ypel3 Got2 Cd72 Gclm Arpc1b Cdk9 Rsph3b Kcnn4 Lyz1 Tsen34 Arhgdia
Naa60 Gpsm3 Scand1 Gpi1 Coa5 Stk38 Psmb8 Ostf1 Fau Tprg1l Dgkz Smpdl3b AU020206 Gm16374 Gltp Tm6sf1 Spi1 Cyc1 Rps23 Ctss Tmsb4x Ly6a Lfng Rnf187 Cd52
Tsc22d4 Pfn1 Gm10269 Laptm5 Cdipt Hck Nelfa H2-L Fth1 Lipa Sdhb Zmiz2 Slc25a5 Gm13430 Tbxas1 Tuba1b Efhd2 Lair1 Ndufb8 Tspan14 Gnb2 Csf2rb2 Mesd Tor4a Eif4h
Rpl10 Ptpn18 BC005537 Nrp1 Ppp1r18 Akr1a1 Ivns1abp C1qa Mcfd2 Golga7 Ero1a Gapdh Ptpn1 H2-DMa Ldlrap1 Cmtm3 Gm4076 Ftl1 Ctbp1 P2rx4 Ndufs3 Smap2 Inpp5d Coro1b Fads1
Cox5a Pacs2 Mrfap1 Slc25a11 5031439G07Rik Gnai2 Atp5pb Jtb Zbtb18 Saraf Gpr65 Fxyd5 B2m Ppp1ca Ndufb4 Arpc2 Gbp8 Csf1r Tmem37 Otulinl Gbp2b Clic1 Fgd2 Taldo1 Clptm1l
Gm3579 Ap2s1 Txnip Mat2b Tbc1d10b Atp5mc3 Srsf9 Pdgfb Snx17 Ppm1g Igtp Eid1 Tgfbi Asah1 Elovl1 Ifi27l2a Ly86 Rab5if Fcgr1 Ltbr Plod1 Dram1 Mafb Creg1 P4hb
Atp5mf Akap8 Mpeg1 Actb Irf5 Acp2 Arl6ip1 Bcl3 Cyba Lat2 Rpl8 Itm2b Aif1 Ndufa3 Ifi30 Atp5f1a Ucp2 Pitpna Lyz2

Study: GDS1465
